# CPC006 SW620 6H-inhibitor bec hydrochloride-80.0

Organism: Homo sapiens
Source: Enrichr library LINCS L1000 Chem Pert
Set type: genes differentially expressed after treatment with a drug or compound
Resource: https://clue.io/

Up-regulated or higher (47):
CERS4, ANKRA2, C1QA, ASGR2, ZSCAN12, BBS10, FAM234B, CLDN15, ZRSR2, MFSD1, NOL7, CRTAP, DLEC1, BNIP3, HLA-DRA, ZNF787, C1orf35, ZZEF1, ATXN7L1, CDC14B, APMAP, GATD3, PAIP1, TMEM230, BMP10,
SEC22B, ENPP1, LMO4, ZYX, ARPP19, CENPS, ZSCAN16, GOLGA2, NAXD, AP1S1, PRKAR1B, AHCYL2, ZNHIT3, C1QB, APOC4, BBIP1, ALOX5AP, EPOR, ACSBG1, GFAP, FGA, APBA1

Down-regulated or lower (42):
ALDOA, AP2S1, ARHGAP25, ATP2C2, ATP6V0C, BDH2, CAPNS1, CDK10, CLEC1B, CYP2E1, DKFZP434A062, DNMT1, ECEL1, ECPAS, FUT9, GNL3LP1, GNRHR, GRIN1, IL12A, IRF5, ITSN1, KIAA0509, KIF18B, MACF1, MAP2K2,
MEIS3P1, MELK, MTMR7, NBR1, NCR3, NR4A2, OXCT1, PPP1CB, PPP1CC, PRPF4, PSG3, PTMA, SFRP1, SMYD3, TM2D3, YRDC, ZNF10
